# CPC006 HEPG2 6H-ku 0060648 trihydrochloride-10.0

Organism: Homo sapiens
Source: Enrichr library LINCS L1000 Chem Pert
Set type: genes differentially expressed after treatment with a drug or compound
Resource: https://clue.io/

Up-regulated or higher (64):
- CDC42BPA (CDC42 binding protein kinase alpha)
- HIC2 (HIC ZBTB transcriptional repressor 2)
- CA12 (carbonic anhydrase 12)
- NPHP4 (nephrocystin 4)
- IGFBP6 (insulin like growth factor binding protein 6)
- CIRBP (cold inducible RNA binding protein)
- GNB5 (G protein subunit beta 5)
- CBFA2T2 (CBFA2/RUNX1 partner transcriptional co-repressor 2)
- CD207 (CD207 molecule)
- DYRK2 (dual specificity tyrosine phosphorylation regulated kinase 2)
- NAXD (NAD(P)HX dehydratase)
- NUDT21 (nudix hydrolase 21)
- LIMCH1 (LIM and calponin homology domains 1)
- CLEC4A (C-type lectin domain family 4 member A)
- BNIP3 (BCL2 interacting protein 3)
- TAF1A (TATA-box binding protein associated factor, RNA polymerase I subunit A)
- IGFBP1 (insulin like growth factor binding protein 1)
- CIZ1 (CDKN1A interacting zinc finger protein 1)
- CFAP45 (cilia and flagella associated protein 45)
- DCTD (dCMP deaminase)
- C1QA (complement C1q A chain)
- DNMT3L (DNA methyltransferase 3 like)
- ARHGAP28 (Rho GTPase activating protein 28)
- DSG2 (desmoglein 2)
- BIRC2 (baculoviral IAP repeat containing 2)
- FBXO24 (F-box protein 24)
- GTF2H3 (general transcription factor IIH subunit 3)
- ADRA1A (adrenoceptor alpha 1A)
- WASHC3 (WASH complex subunit 3)
- CLPX (caseinolytic mitochondrial matrix peptidase chaperone subunit X)
- CEP135 (centrosomal protein 135)
- PIK3R3 (phosphoinositide-3-kinase regulatory subunit 3)
- CDS2 (CDP-diacylglycerol synthase 2)
- FKBP1A (FKBP prolyl isomerase 1A)
- MSX1 (msh homeobox 1)
- DNAJC9 (DnaJ heat shock protein family (Hsp40) member C9)
- NPHS1 (NPHS1 adhesion molecule, nephrin)
- CLCN7 (Cl-/H+ antiporter 7)
- CHRDL1 (chordin like 1)
- CAPN10 (calpain 10)
- C5 (complement C5)
- BATF (basic leucine zipper ATF-like transcription factor)
- CLTA (clathrin light chain A)
- CCND2 (cyclin D2)
- RAD50 (RAD50 double strand break repair protein)
- DYRK1B (dual specificity tyrosine phosphorylation regulated kinase 1B)
- BBS4 (Bardet-Biedl syndrome 4)
- PTGES (prostaglandin E synthase)
- GOLGA1 (golgin A1)
- NPHS2 (NPHS2 stomatin family member, podocin)
- TLCD3A (TLC domain containing 3A)
- AKR1C2 (aldo-keto reductase family 1 member C2)
- DHRS12 (dehydrogenase/reductase 12)
- SKP1 (S-phase kinase associated protein 1)
- CDC20 (cell division cycle 20)
- MVB12B (multivesicular body subunit 12B)
- TAX1BP1 (Tax1 binding protein 1)
- GRK6 (G protein-coupled receptor kinase 6)
- ATXN2L (ataxin 2 like)
- EP400 (E1A binding protein p400)
- IL16 (interleukin 16)
- CDKL3 (cyclin dependent kinase like 3)
- ABL1 (ABL proto-oncogene 1, non-receptor tyrosine kinase)
- CEP104 (centrosomal protein 104)

Down-regulated or lower (48):
ADCY2, AGFG2, AP2S1, APOOL, ARID4B, ARL6IP1, ATP6V1D, AURKA, BMAL1, C2, CACNA1I, CACNB1, CALHM2, CARMIL1, CCL5, CDK10, CEP57, CORO1A, DPYSL4, DYNC1LI2, ECEL1, EHMT1, FAM149B1, FGA, FNDC3A,
FPGT, GABRR2, GAPDH, GM2A, ITCH, KRT31, LPGAT1, MAPKBP1, MTCL1, NALF1, NRAS, PDE4DIP, PDPK1, PSORS1C2, RFX5, RGS10, SH3BP5, TCERG1, TDRD3, TGFB1, TMEM242, URI1, ZNF148
